Organism: Homo sapiens
Source: Enrichr library LINCS L1000 Chem Pert Consensus Sigs
Set type: genes differentially expressed after treatment with a drug or compound
Resource: https://maayanlab.cloud/sigcom-lincs/#/Download

Up-regulated or higher (247):
HSPB8, ROGDI, BBS1, WDR13, C1R, OPTN, LITAF, ORAI3, LDOC1, VAT1, ABHD4, PRAME, IL32, ERBB2, TAPBP, TRIM16, QPRT, TPM2, CPQ, HCFC1R1, DES, AOPEP, SLC25A1, SHTN1, HERC6,
TTC39A, STAT6, BLCAP, FOSL2, CCDC92, HSD17B4, FILIP1L, ERG28, SELENBP1, SERF2, AMIGO2, CLDN1, CDKN1C, BEX3, PPIC, MYL6, DMXL1, CYP1A1, TPM1, ATF3, MEIS1, TMCC1, IDH1, DKK3, DECR1,
FIS1, ALDH2, ALDH3A1, DEPTOR, GSTA1, CNN1, MSRB2, NUPR1, ATP2B4, HMGCS1, BTG2, CSTA, MYL9, MGST3, CRIP1, SULT1A1, CDH13, PON2, ANXA4, PRUNE2, CKB, ABLIM1, RAB9A, ZHX2, DNAJB2,
PNRC1, MN1, INSIG1, SCPEP1, GSTM3, TM7SF2, SIDT2, TNS3, TSC22D3, MAF, MVP, DHRS1, VLDLR, PHACTR2, FEZ1, ASS1, NFKBIA, SLC4A4, PIK3C2B, MUC1, TACSTD2, PRSS8, IRF6, GPNMB, HMGN3,
PDZK1IP1, ACKR3, RRAS, NXN, IRF9, SQLE, CAT, LIMK2, CFB, TAX1BP3, PERP, TAGLN, FXYD3, TOX, FOXO4, TSPYL4, MAGED2, MFAP5, ABCC1, AMACR, CAPN1, RHOD, RHOBTB1, RABEP2, CES2,
OSBPL9, WBP1L, GRN, NME3, RASGRP1, FBN2, MATN2, SLPI, TNFSF10, ITGAV, CCN3, AKR1C3, LCN2, ARL6IP5, PBXIP1, HSPB1, RASSF2, HACD1, ATP6V0E1, DEFB1, IDS, MSLN, FHL1, PDGFD, ALCAM,
ARMCX6, IFI6, SLC2A6, TP53I3, LBH, TRIM29, SCAND1, CTSA, TPP1, RPS4Y1, NNT, BAMBI, KRT8, HIGD2A, POLD4, JUP, GPX4, VTCN1, ASPN, SOX4, ST6GALNAC2, SCGB1A1, PLXNB2, CETN2, ACTG2,
WFDC2, TUBA1A, TRIM22, AKR1C2, HSPG2, KRT17, C3, TMEM134, ALDH1A1, PBLD, PYCARD, AKR1C1, TPD52L1, TNS1, EPS8L2, COBLL1, PIK3IP1, CES1, GSTK1, EPHX1, ECH1, SESN1, PHYH, AHNAK2, IFI27,
S100A8, TLE5, COMT, GNAS, LSS, OBSL1, PIEZO1, BDH2, RETREG1, SGK1, MINDY1, PXDC1, BLNK, CORO1B, PGGHG, EFNA1, PALLD, GSTP1, CHKB, SPINT2, CLIC3, SC5D, FSTL3, HGSNAT, AHNAK,
FTH1, LHPP, MXRA7, FADS3, MSMO1, SH3BGRL, TNNC1, SSH3, CPT1A, PDLIM1, CLU, C1RL, ADCY9, YPEL5, THBS3, VPS13B, SPON2, C1S, PDCD4, CRYAB, SPATA20, LMOD1

Down-regulated or lower (248):
ACOT7, ADORA2B, AGPAT5, ANP32E, ASF1B, ASPM, ATAD2, AURKA, BAG3, BCCIP, BIRC5, BOP1, BUB1, BYSL, CA2, CACYBP, CCDC86, CCNA2, CCNB1, CCNF, CD320, CDC20, CDC25A, CDC45, CDC6,
CDC7, CDCA4, CDCA8, CDK1, CDKN3, CENPF, CENPU, CEP170, CEP55, CKS1B, CKS2, COL6A3, CXCL1, CXCL2, CXCL3, CXCL8, DBF4, DDX10, DDX39A, DEPDC1, DHFR, DHRS2, DKC1, DKK1, DLGAP5,
DNA2, DSCC1, DTL, DUSP4, DUSP5, DUSP6, EBNA1BP2, ECT2, EGR3, EIF4EBP1, EIF5, ENC1, ENOPH1, EREG, ETV1, ETV4, ETV5, EXO1, FABP5, FABP7, FAM216A, FANCI, FBXO5, FEN1, FOSL1,
FXYD5, GALNT6, GATAD2A, GEM, GGCT, GINS1, GINS2, GTSE1, HAL, HBEGF, HELLS, HJURP, HK2, HMGA1, HMGA2, HMGB2, HNRNPAB, HNRNPM, HOMER1, HSD17B2, HSPA6, HSPA8, HSPD1, HSPH1, IER3,
IL13RA2, ITGB5, KIF14, KIF15, KIF18B, KIF20A, KPNA2, LBR, LIF, LMNB1, MAD2L1, MCM10, MCM2, MCM3, MCM5, MCM6, MCM7, MELK, MIS18A, MKI67, MLPH, MMD, MMP1, MMP9, MRTO4,
MSANTD2, MSH2, MTHFD2, MYC, MYO10, NAV3, NCAPG, NCAPG2, NCAPH, NDC80, NEIL3, NEK2, NETO2, NME1, NOC3L, NOLC1, NOP16, NOP56, NPM3, NT5E, NTRK2, ODC1, OIP5, ORC6, PAICS,
PAK1IP1, PBK, PCDH9, PCNA, PCSK1, PDSS1, PELI1, PFDN2, PHGDH, PHLDA1, PHLDA2, PLAT, PLAUR, PMAIP1, PNP, POLE2, POLR3G, POPDC3, PPARG, PPAT, PRC1, PRIM1, PRIM2, PRPF4, PRSS3,
PSAT1, PSMD11, PSMD14, PTPRE, PTTG1, PTX3, PUS7, RAD51, RAN, RBBP8, RFC3, RFC4, RGS2, RGS4, RRM2, RUVBL1, S100P, SCGB2A2, SEH1L, SERPINE2, SH2B3, SHCBP1, SLC20A1, SLC25A32, SLC35F2,
SLC43A3, SMC4, SNRPD1, SOX9, SPC25, SPRED2, SPRY1, SPRY2, SPRY4, SRGN, SRM, SRPK1, SRPX, SRSF7, STC1, STEAP1, STX1A, SUV39H1, TAF1A, TAF5, TCP1, TFF3, TIPIN, TLR4, TM4SF1,
TMEM158, TMEM70, TMPO, TNFAIP6, TOMM34, TOP2A, TPX2, TRIB1, TRIP13, TSPAN5, TTK, TWNK, TYMS, UBE2C, UBE2S, UPP1, VRK1, WDR3, WDR43, YES1, YKT6, YRDC, ZWINT

Gene list: TAK-733
